GPATCH1
Homo sapiens, Harmonizome dataset LINCS L1000 CMAP CRISPR Knockout Consensus Signatures

G patch domain containing 1.  (NCBI Entrez Gene Database, 55094)

Link: https://ncbi.nlm.nih.gov/gene/55094
Set type: gene perturbation
Association: gene-gene associations by differential expression of gene A following perturbation of gene B
Measurement: gene expression by L1000 assay

Increased expression (250):
FBXO11 NPTX2 CXCL14 HS2ST1 CXADR SCG5 FGFR1 FCGBP TYRP1 CCNE2 LSM5 SHCBP1 CDCA4 TLR4 YEATS4 DEGS1 SPC25 DSC1 TNS3 NVL RAD51AP1 SIRT3 KRT1 HOXB6 CD320
MMP3 PCSK1 SPON1 TXLNA WDR7 HERPUD1 LORICRIN CIT STEAP1 CLEC2B FABP1 DNAJC12 GLO1 SRPX PAEP WT1 DSG1 SOAT1 TXNDC9 LAPTM4B ARG2 PLP1 ECI2 PSPH FBXO5
CALCA MARCKSL1 PLGRKT ACSL5 NAT1 SOX17 ESR1 RNASEH2A OTULINL CDCA3 SRM PRKDC MAP2K6 SCNN1A NELL2 DIRAS3 MAD2L1 IRX5 SUMO3 PIMREG POLR3G LPCAT1 SKA1 KCTD12 H1-10
MUC16 BTG3 THBS1 CALML5 PAQR3 KRT2 QPCT LEFTY1 AQP3 NKX2-1 NUDT6 MEN1 PCNX4 CLCA1 GGCT TMEM14B BPHL POLR2L NSL1 KLHL7 DPY19L1 SYBU THAP12 LGR4 CNPY3
LSM2 L1TD1 FAM169A NSG1 EPHB2 KIF11 PLAAT1 RBL1 DMAC2L IL27RA IL1R1 GAS2 SDHAF3 H2AZ2 IFRD2 ZNF432 VANGL1 EIF4G2 CTH COQ8A FHOD1 GTSE1 LCE2B FOCAD BCHE
CALML4 GREB1 ICAM2 HAMP ABCC3 FERMT1 BIRC5 MANEA RNF144A HMGB3 RP2 ID1 SAC3D1 HLA-DPA1 F2RL1 ITM2C CACYBP BCAT1 DCHS1 KIF23 CALCB MSLN HAUS6 CCNA2 SKIC8
PRKCA MYCN IGFBP1 CADM1 DSN1 CNIH4 YWHAB KLF5 PPT1 CCN3 CRIPT SIRT5 DLK1 GNAO1 FOXA2 RADX TREM1 ZFP69B CDC25C HPSE PLK4 MRS2 PCSK1N NAAA SPINK4
CENPQ RUBCNL CYP39A1 FOXM1 EVI5 AKAP7 NOX1 CHKB RPA3 TBC1D16 RNF43 OIP5 CCL15 NUP160 TMEM38B NINJ2 LYPD1 SPINT2 CGRRF1 PAK1IP1 PPP1CB SLC39A8 ITSN1 ZNF329 GINS3
CHEK2 ADAR MYBL2 DCK CD1D ZDHHC6 ARHGEF3 GPA33 COQ2 AKR1C3 UGT2B17 TRNAU1AP GMDS HADHA ADAM28 IFI44 MTARC1 RWDD3 SST GGH CNOT8 IFT74 GEMIN2 KLK7 ZDHHC4
ZNF217 AURKB CAD C17orf75 SI KRT20 TMEM106C PLK1 PBK PSMD13 TNFSF13B BRINP3 SIGIRR KLHL23 HIKESHI SMPD1 SLC47A1 SUSD5 ATP11A TADA2A FAM30A SVIL RAD54B PHOX2A CCK

Decreased expression (249):
S100A8, LTF, S100A9, DNAJA3, ADM, AKAP12, GATM, SSBP2, KRT23, NEAT1, SOX9, GPRC5A, CA2, MAGEA3, CSRP2, DKK1, GALNT7, FIS1, RRAGD, GABRP, KRT19, S100P, CRYAB, FXYD3, RND3,
STC2, SLC6A8, CLU, EFHD1, HSPA1A, IL1RN, SLC2A10, GREM1, SPRR3, PPP1R3C, PAN2, DUSP5, HSPB8, SFRP1, ADIRF, EIF2S3, CLDN7, GPNMB, RHOBTB3, HK2, GLUL, HIRA, RTN2, TNFAIP2, AQP1,
EFEMP1, NUDT9, KRT17, KCNJ2, CDC20, MTCL1, PROM1, NUPR1, TIMP1, TFRC, AKAP8, SERPINB2, KRT7, ANXA1, CFB, LYPD3, FXR1, PMP22, FEZ1, LGALS1, SLC4A4, KAZN, S100A14, ALDH1A1, TRIM29,
NTRK2, IKBKE, CASP2, DSE, SCPEP1, CSTA, HMGCS2, AK4, SOD2, TRIP6, BBX, GSTK1, MME, BHLHE40, RFTN1, ALDH1A3, SOBP, HILPDA, MAPK6, PHLDA1, CXCL12, P2RX5, TGM2, NAB1, IDO1,
MSMB, APOL1, GALNT12, CXCL13, SCD5, CEACAM6, MITF, RASGRP1, BCL7A, CALCOCO1, GSDMB, ADAMTS1, SRC, FABP4, S100A12, NIBAN1, GRB7, FNDC3B, PSCA, VCAM1, KRT18, ADAMTS5, SSX1, TACSTD2, OXA1L,
GABARAPL1, TPD52L1, SH3BGRL, ENPP2, ELF5, CRISP3, HMGCS1, AKAP1, ZKSCAN1, DEPP1, CD59, ATP6V1D, TMEM131L, C1S, VCL, PILRB, DNAJC2, TEX10, TBC1D1, TCTA, PLK2, CITED2, NT5E, AZGP1, MAN1C1,
CYP4B1, KRT13, DRAM1, RAD23B, ATF3, PTN, BLVRB, SLC2A1, PPP1R15A, IER5, FHL1, PDAP1, PXDN, MMP9, STOM, EML2, SCGB2A2, SDC2, NMD3, TCF4, MS4A1, PCNA, PLBD1, TJP2, NTS,
H2BC12, UBE2H, SLC4A1, SGK1, SMAD3, CXCL10, HSPA6, CP, BTG1, MAGI2, EIF5A, ROPN1B, LOXL2, BLNK, BEX1, TESC, ASS1, PTGER4, TPST2, EHHADH, RCAN1, SERPINB9, TCF7L1, F3, ORAI3,
ARL8B, EYA1, FLT1, ABCA2, PBXIP1, ABLIM1, CUL1, CTSL, ARAP2, KRT6A, CUX1, MID1, KLHL24, BBOX1, AGT, CCL17, WSB1, SEC14L1, ZNF264, PLAU, FGFR2, ETHE1, NOP53, KRT15, IKZF1,
BSG, RC3H2, HMOX1, TLE4, SLC25A4, CD38, DDX47, PLAAT3, GPR137B, LYST, KANK1, KRT6B, SERTAD2, VEGFA, HBD, PCSK6, TNFRSF12A, FERMT2, TM4SF4, INHBA, G6PD, PXDC1, QSOX1, ATP2B2
